GLUD1
Homo sapiens, Harmonizome dataset LINCS L1000 CMAP CRISPR Knockout Consensus Signatures

glutamate dehydrogenase 1. This gene encodes glutamate dehydrogenase protein; a mitochondrial matrix enzyme that catalyzes the oxidative deamination of glutamate to alpha-ketoglutarate and ammonia. This enzyme has an important role in regulating amino acid induced insulin secretion and activating mutations in this gene are a common cause of congenital hyperinsulinism. This enzyme is allosterically activated by ADP and inhibited by GTP and ATP. The related glutamate dehydrogenase 2 gene on the human X-chromosome originated from this gene via retrotransposition and encodes a soluble form of glutamate dehydrogenase. Multiple pseudogenes of this gene are present in humans.[provided by RefSeq, Sep 2009] (NCBI Entrez Gene Database, 2746)

Link: https://ncbi.nlm.nih.gov/gene/2746
Set type: gene perturbation
Association: gene-gene associations by differential expression of gene A following perturbation of gene B
Measurement: gene expression by L1000 assay

Increased expression (250):
S100A8 TM4SF1 KRT14 PCNA CYP4B1 SLPI AKR1C2 KRT5 S100A9 MSLN FLRT3 GALNT14 CHRDL1 NSDHL AKR1C1 AKR1C3 ABLIM1 TRIM29 KRT17 KRT7 MALL CCN2 CRYAB KANK1 DHCR7
KRT6A FBXO21 ADGRL2 SORL1 GAB2 EHD3 SPRR1B TRIM22 KRT15 KRT6B COBLL1 CXADR CSTA SCNN1A AQP3 BAG3 PRTN3 ANXA3 IFI44L ANOS1 KCNJ16 PCCB ELANE FN1 SFTPD
CRYBG1 SYBU POLR2D FABP4 PKP1 EGFL6 TXNDC9 CYB5R2 SERPINB2 LAMP3 CPE DHCR24 FOXO1 PAK1 SCGB1A1 CEACAM6 LPAR6 OLR1 RGS5 FMO2 KIF14 KRT13 GNAS MTUS1 FHL1
MGP PDZD2 HOPX SPRR3 SPRR1A PPL PSCA C3 BHLHE41 TIMP3 ATP9A SLC6A14 TPD52L1 S100A2 TP63 NDRG1 CDS2 BTG3 KAZN FASTKD5 ZNF185 ERG ADGRG6 VLDLR GABRE
TACC2 ACD TGFBR2 SIRPA IGLL1 PCBP1 SERPINA3 SNRPB KLK7 TGFBR3 VPREB1 DEFB1 SCEL AZU1 AQP1 MECOM RARRES1 AIFM1 USP6NL ISG20 RAD51AP1 MYO5C AOC3 KLK5 IDI1
MCM10 KCNJ15 LTA4H SYNPO ECHDC3 KRT16 CYB5A NFIB MELK NEBL NDNF DTX4 TNFRSF21 KLK10 POLR3E PDE4B TLE4 INAVA TGM2 ADH1B RHCG BCR ARHGAP17 GSTP1 SORBS1
ALDH1A1 TMEM243 ALDH5A1 CXCL5 ADIPOQ MAST4 TMPRSS11E TMCC1 EPS8L2 RPS6KA2 BBOX1 CHGB VDAC1 CX3CL1 TRAK1 ZMIZ1 PI3 CPB1 LRP2 CSNK2A1 EMP2 FGG FZD6 PLK1 TBX2
TGM1 SNRPB2 FZD4 MMP10 TSPAN13 SUPV3L1 TCF4 UXS1 ATRN SLC38A1 FRMD4B LYPD1 IRAK1 SERPINB8 GPX3 ACSL3 C7 CHI3L1 HYAL1 FERMT1 FOXJ3 ALOX5AP SFTPC EFNA1 MAP7
FCN3 EIF5B ATAD2 SEC61A2 PHLPP1 CDC42EP4 CLDN1 ARMCX2 RBMS1 CALML3 DSC2 GABRP IL1RN CYFIP2 CD93 PARP2 DIPK1A ATP5F1B CDH16 DSG3 DNTT ADIRF RGS13 HEATR1 PMM2
UVRAG WASF2 SPRR2B PNMA8A MTM1 PITX1 RAB4A FMR1 SLC25A5 NEFH ADAM10 AKAP7 TMEM230 GINS4 PRNP MAL PRG2 MS4A3 AZGP1 PGC CFB JADE3 CRCT1 ADGRG1 DCK

Decreased expression (249):
FCGBP, DLK1, LGALS1, COL1A2, COL6A2, MAGEA3, MLPH, SNAI2, MDK, CHN2, ANXA6, PRKAR2B, COL3A1, RAMP1, CPVL, SPON2, NUSAP1, TFF3, COL6A1, GUK1, P4HA1, LTBP1, ERBIN, F13A1, TPBG,
FGL2, PBLD, AKR7A2, ZBTB18, SCD5, PDGFRA, GPM6A, LPAR1, MYBPC1, ZIC1, NID2, COL4A5, OLFML2B, TMEM158, RTN2, XIC, WSB1, EMP3, TMEM176A, CLCA1, GREM1, EIF5A, SEPTIN11, SLC26A3, TXNIP,
GALNT10, HMGCS2, MXRA8, MMP12, CES3, THY1, BAG2, RHOC, NUPR1, DHRS7, ANKRD10, PDZRN3, ECI2, CD300A, PLOD2, TIPRL, SATB2, MMP11, NRN1, TRAPPC3, TPST2, ADH5, ENO2, TRAF5, USP32P2,
AIF1, ABL1, PDP1, NUP133, ATG3, FTH1, CX3CR1, IKBKE, EFHD1, DLG5, ZNF160, GUCY1A1, AHNAK, PLAGL1, TMEM14B, RNF167, CTNNB1, BIRC2, TSPAN5, VEGFA, PLCB3, COL6A3, DUSP5, CDKN2A, PEG10,
UROD, ARL6IP1, IFI30, PCCA, CHST2, H1-0, CTSK, PLAT, CCNB1, CLDN4, IFI6, BLTP2, DCLK1, HNRNPL, BIN2, SCG5, CNTN1, MICAL2, ACP5, PEG3, PHF1, ZBTB20, IGFBP5, ALDH2, CHKB,
NFAT5, AASDHPPT, FLNC, FOXG1, USP48, DIO2, ACSL5, LGALS2, OPHN1, EVA1B, DSP, IER5, IQGAP2, STX8, AP2S1, RGS3, PLIN2, BATF3, SLN, GSTO1, DPYD, SAMSN1, TSEN2, ACBD3, EPHX1,
CRIP1, CTH, SHTN1, C1orf115, MMP14, ADORA2B, MPC2, SCO2, NCAM1, LYPLA1, KANK2, CYP3A4, MXI1, GOLGA8A, ABCC3, EFHD2, MFAP3L, FGR, PLEKHA5, UBB, PKIG, NDUFA6, EFNB2, RAP2B, SEPHS2,
RCAN2, CNTNAP2, EXTL2, ENTPD1, JCHAIN, SLC39A14, SLC35F2, EVI2A, SLC16A1, NLRP2, ITM2C, RAP2A, IL2RB, GREB1, BCHE, TMEM63A, TOMM20, TGFB1I1, PCGF2, TFF1, TSPAN4, RNF187, KCNJ2, SDC2, NANOG,
AKR7A3, MYO1D, FBXW12, CYBRD1, DCUN1D4, ATP8B1, LGR5, NES, NDP, CXCL8, IFT25, MFAP2, POLR2F, KLF10, ARFIP1, GGA1, UQCR11, SSX1, SELPLG, UBE2E3, EIF2AK2, RNASE6, HMGB2, DKK1, CTNNAL1,
ALDH1A2, PTK7, DUSP3, UGT2B15, JAM3, CYP2C9, CLIC1, POLR2I, CLCN3, TTC38, PRR11, ITGA2B, TWF1, HOXB6, IFI35, SPATS2L, MSX1, GALNT11, ACAP2, CLEC7A, PRKAR1A, PIP, ATP5ME, CCL13
